# HNF1B

Organism: Homo sapiens
Source: Harmonizome dataset CM4AI KOLF21J CRISPRi Gene Perturbation Atlas
Set type: gene perturbation
Association: gene-gene perturbation associations by differential expression of gene A following perturbation of gene B
Measurement: gene expression by RNA-seq

HNF1 homeobox B. This gene encodes a member of the homeodomain-containing superfamily of transcription factors. The protein binds to DNA as either a homodimer, or a heterodimer with the related protein hepatocyte nuclear factor 1-alpha. The gene has been shown to function in nephron development, and regulates development of the embryonic pancreas. Mutations in this gene result in renal cysts and diabetes syndrome and noninsulin-dependent diabetes mellitus, and expression of this gene is altered in some types of cancer. Multiple transcript variants encoding different isoforms have been found for this gene.[provided by RefSeq, Sep 2009] (NCBI Entrez Gene Database, 6928)

Increased expression (213):
NTRK2, KRT20, CABS1, OR2AG1, ELSPBP1, AADACL4, LRRC53, DSG3, PAX9, HSD3B2, SPINK4, SCN2B, HABP2, ABCC9, INHBB, SRMS, MYO7B, IYD, ROBO4, CTRC, ADGRE1, OLIG1, RSPO3, OR1L8, UMODL1,
MAGED4, TCP11, NPIPA8, WNT8B, RFX6, AVP, ASGR2, ZNF556, TRPV5, ADH1B, GPR21, MYOM2, MYOM3, TNIP3, TCAF2, GFI1, DEFB106B, BIRC7, GRP, LOC107986837, GPX5, GPR33, OTOR, C1QTNF9B, PROX2,
TRIM31, TSPAN1, LY6K, UGT2B7, AVPR1B, AVPR1A, FAM90A11, ZNF593OS, OR52P1, AKAIN1, IHO1, SPDYE9, SPATA46, GK3, CCDC198, ZNF705D, GATA1, OR2J1, DAO, TRIM60, MAGEB3, GGT5, PCDHA7, RAB44, RGS9BP,
FRMD7, TMEM235, TMCO2, CSF3, ACE2, LRRC72, IL1R2, BARX2, TBX5, SLAMF7, NHLRC4, OR2A12, PDILT, ITIH3, DQX1, SHISA8, CCL15, DNAJC22, MAPK15, SLITRK1, KLK15, COL22A1, CLCA2, APOL3, EGR3,
TMEM156, DMRTA2, SLC34A1, SLFN12L, PRSS54, AQP6, RGSL1, LCN9, GML, GOLGA6D, HMGCS2, IL36R, IL17REL, TTC9B, ZP2, PLA2G4E, URAD, HSPB7, SPRN, SLCO1C1, PCDHGA4, HOXB3, PLA2G2C, KCNA5, IL27,
CTAG2, IL25, ETV3L, LOC102724877, CFI, KIAA1755, KCNU1, PRR29, NKX6-1, AMIGO3, CCNO, SIGLEC16, HEPACAM, CEACAM20, SH2D1B, CYTH4, NEUROD1, ORM1, IRX1, BMX, TMEM40, TDRD1, IGFLR1, CNGB1, MAEA,
FBLL1, UQCR10, ACAT1, CYRIA, PFDN5, ZNF354B, LLGL1, C16orf89, COL1A1, NOP10, NDUFS6, CAPNS1, SARM1, IRF2BPL, AKNA, CHMP3, DNAAF4, SPINT4, CACNG3, C1QL2, PLLP, RAG2, KIF1C-AS1, SNTN, ZNF337,
MRO, COQ4, TRIT1, TAFAZZIN, PSMD14, ZNF99, OGDH, ITIH2, B3GALT2, ZFAT, G6PD, NDUFAF8, ZBTB7A, SLC18B1, CYP2R1, NSRP1, MAP3K20, STIM1, SETD6, TGM3, AOAH, SUPT16H, FLOT1, CXXC1, CYP11A1,
CDR2L, SGCB, H3C7, NCAPG2, RPS15, LRP2, HDAC8, CHST10, HMGN5, C12orf56, TMEM170B, VAMP3, LITAF

Decreased expression (113):
CD300A, FAM177A1, CYP2E1, SLC26A4, CIDEA, SLC5A9, FOLR1, IZUMO4, GSTT2B, PON1, XCR1, PTH2, OC90, MPL, GJB5, NUDT18, ISLR2, ZNF814, RP1, TEX101, MEOX2, VAV1, MLANA, LHX2, PRRT1B,
STPG3, CD28, GSC2, RIIAD1, DRC1, GDF6, H3-5, GOLGA6L4, ABTB1, GOLGA6B, MYO3A, CYP27B1, TMEM74B, SP3, GRIK1, AADACL3, HIF1AN, ZNF746, EME2, SPNS1, IER5, ASPNAT, DENND4C, ZNF428, KLHL20,
ZNF711, ZKSCAN3, PDE5A, IQUB, ALG12, LDHAL6A, XKR9, SUSD1, CRBN, COLGALT2, MTA1, SEMG1, QPRT, CHST11, KRTAP13-4, RARG, C1orf87, F5, ADRA2A, TTC36, CFAP141, ZNF723, GAGE10, FAM167B, FAM43B,
RIMBP2, GPRC5A, OAF, UBAP2, COX4I1, BHLHA15, MGAM, CABLES2, MEMO1, PHC3, SERF1A, ARHGEF12, BUB1, PLA2G2A, PDE1B, DIAPH3, CA5B, ATG4B, SLC7A6OS, PRKCD, CHRNA3, HAX1, MZT1, DAP, ZNF385C,
SUFU, MYO5C, BCDIN3D, GALM, CADPS2, ARHGAP5, ABCD1, MTNAP1, SLC36A1, EFHD2, RNFT1, ALDH16A1, RADIL
